Organism: Homo sapiens
Source: Enrichr library LINCS L1000 Chem Pert
Set type: genes differentially expressed after treatment with a drug or compound
Resource: https://clue.io/

Up-regulated or higher (86):
- HSPH1 (heat shock protein family H (Hsp110) member 1)
- STIMATE (STIM activating enhancer)
- TRIM13 (tripartite motif containing 13)
- CYLD (CYLD lysine 63 deubiquitinase)
- KIAA0753 (KIAA0753)
- NPAS1 (neuronal PAS domain protein 1)
- HEMK1 (HemK methyltransferase 1, mitochondrial release factors N(5)-glutamine)
- TG (thyroglobulin)
- ZNF586 (zinc finger protein 586)
- ATP6V0A1 (ATPase H+ transporting V0 subunit a1)
- MELK (maternal embryonic leucine zipper kinase)
- GLP2R (glucagon like peptide 2 receptor)
- BTF3P11 (basic transcription factor 3 pseudogene 11)
- JPT2 (Jupiter microtubule associated homolog 2)
- TLCD3A (TLC domain containing 3A)
- AK2 (adenylate kinase 2)
- LAP3 (leucine aminopeptidase 3)
- DR1 (down-regulator of transcription 1)
- ATG13 (autophagy related 13)
- CALU (calumenin)
- HLF (HLF transcription factor, PAR bZIP family member)
- CCL25 (C-C motif chemokine ligand 25)
- ASRGL1 (asparaginase and isoaspartyl peptidase 1)
- SLC5A6 (solute carrier family 5 member 6)
- ANKRD10 (ankyrin repeat domain 10)
- HIGD2A (HIG1 hypoxia inducible domain family member 2A)
- MPC2 (mitochondrial pyruvate carrier 2)
- CELA2A (chymotrypsin like elastase 2A)
- PHGDH (phosphoglycerate dehydrogenase)
- DSN1 (DSN1 component of MIS12 kinetochore complex)
- RAD50 (RAD50 double strand break repair protein)
- CA14 (carbonic anhydrase 14)
- NUSAP1 (nucleolar and spindle associated protein 1)
- SYNRG (synergin gamma)
- HSP90B1 (heat shock protein 90 beta family member 1)
- HADH (hydroxyacyl-CoA dehydrogenase)
- EZH1 (enhancer of zeste 1 polycomb repressive complex 2 subunit)
- CEP76 (centrosomal protein 76)
- ARID1A (AT-rich interaction domain 1A)
- NOX4 (NADPH oxidase 4)
- HIGD1B (HIG1 hypoxia inducible domain family member 1B)
- REG1CP (regenerating family member 1 gamma, pseudogene)
- IGHM (immunoglobulin heavy constant mu)
- UTP14A (UTP14A small subunit processome component)
- CNTN1 (contactin 1)
- HNF4G (hepatocyte nuclear factor 4 gamma)
- PPM1H (protein phosphatase, Mg2+/Mn2+ dependent 1H)
- DMWD (DM1 locus, WD repeat containing)
- KLHL21 (kelch like family member 21)
- MAPRE3 (microtubule associated protein RP/EB family member 3)
- ABCA4 (ATP binding cassette subfamily A member 4)
- HMBS (hydroxymethylbilane synthase)
- CCR3 (C-C motif chemokine receptor 3)
- DICER1 (dicer 1, ribonuclease III)
- CLDN15 (claudin 15)
- KIRREL1 (kirre like nephrin family adhesion molecule 1)
- HGD (homogentisate 1,2-dioxygenase)
- SLC14A2 (solute carrier family 14 member 2)
- TAF1A (TATA-box binding protein associated factor, RNA polymerase I subunit A)
- PSMB5 (proteasome 20S subunit beta 5)
- C5 (complement C5)
- HAUS5 (HAUS augmin like complex subunit 5)
- HOMER2 (homer scaffold protein 2)
- NTRK2 (neurotrophic receptor tyrosine kinase 2)
- AP2S1 (adaptor related protein complex 2 subunit sigma 1)
- BHMT (betaine--homocysteine S-methyltransferase)
- AASS (aminoadipate-semialdehyde synthase)
- EDA (ectodysplasin A)
- CETN3 (centrin 3)
- GLUL (glutamate-ammonia ligase)
- HDGFL3 (HDGF like 3)
- COPZ2 (coat protein complex I subunit zeta 2)
- CYP51A1 (cytochrome P450 family 51 subfamily A member 1)
- DGCR11 (DiGeorge syndrome critical region gene 11)
- HACD3 (3-hydroxyacyl-CoA dehydratase 3)
- REEP5 (receptor accessory protein 5)
- CD40 (CD40 molecule)
- GPR107 (G protein-coupled receptor 107)
- ERG (ETS transcription factor ERG)
- HLTF (helicase like transcription factor)
- EPOR (erythropoietin receptor)
- APBA1 (amyloid beta precursor protein binding family A member 1)
- AVP (arginine vasopressin)
- LOC145678
- NOS3 (nitric oxide synthase 3)
- HSPG2 (heparan sulfate proteoglycan 2)

Down-regulated or lower (108):
AASDHPPT, ABCG1, ACRV1, ADCY2, AK2, AKR1C3, ALDH9A1, ALDOA, ARHGAP33, ARID5B, ASMT, ATF4, ATP9A, ATXN1, ATXN7L1, B3GALT1, B4GALT3, B4GALT7, BCLAF1, BEND5, BHLHE40, BLVRA, BNC2, BNIP3L, C2,
CACNA1I, CALM1, CASKIN2, CASP10, CCN2, CD8B, CDKN1C, CHD3, CHL1, CLDN11, CLDN18, CLEC1B, CLEC2B, CLEC7A, CLN5, CLPP, CLUL1, CPNE6, CREBBP, CSNK2A1, CYP21A2, CYP2A7, CYTH1, DCAF7, DEPDC5,
DNAH3, DNAJB12, DPP6, DTNA, DYNLL1, EGFR, EIF5A, ELK4, ELP5, EPB41L1, FAM111A, FGFR2, GAPDH, GGTLC2, GTF2E2, GTF2I, GZMK, HAND2, HAUS7, HBB, HCN2, HLA-DMA, ICAM1, IPO13, ITSN2,
KCND3, LINC01565, LPGAT1, LRP10, LYRM1, MAPKAPK2, MBNL1, METTL4, MFNG, MTCL1, NOC2L, NRIP3, NUS1P3, OR1A1, PCM1, PGM1, PIK3R4, PLEKHH3, PPID, PRPF18, PTPN13, RECK, RPAP1, RXYLT1, SLF2,
STAT5B, TEAD3, TMCO1, TMEM97, VPS26C, WWC2, XBP1, ZNF821

Set: CPC007 A549 6H-k784-3131-10.0
